Organism: Homo sapiens
Source: Harmonizome dataset LINCS L1000 CMAP Signatures of Differentially Expressed Genes for Small Molecules
Set type: small molecule perturbation
Association: gene-small molecule associations by differential expression of gene following small molecule perturbation
Measurement: gene expression by L1000 assay

Increased expression (22):
AHNAK, AKAP7, ANPEP, CST3, CYP1B1, F5, FLNA, GLRX, IGFBP2, IGFBP3, IL17RB, IRS2, KRT18, KRT7, LTBP3, NETO2, SLC1A1, SNHG32, SOX9, TCN1, TSPAN4, WNT5A

Decreased expression (40):
- PLN (phospholamban)
- UBE2J1 (ubiquitin conjugating enzyme E2 J1)
- DNAJB6 (DnaJ heat shock protein family (Hsp40) member B6)
- FABP4 (fatty acid binding protein 4)
- PLVAP (plasmalemma vesicle associated protein)
- JAM3 (junctional adhesion molecule 3)
- ATP2A3 (ATPase sarcoplasmic/endoplasmic reticulum Ca2+ transporting 3)
- CADM1 (cell adhesion molecule 1)
- CILP (cartilage intermediate layer protein)
- ARMCX1 (armadillo repeat containing X-linked 1)
- VWF (von Willebrand factor)
- PCDH7 (protocadherin 7)
- ANGPTL2 (angiopoietin like 2)
- LUM (lumican)
- NES (nestin)
- TGFB3 (transforming growth factor beta 3)
- ARMCX2 (armadillo repeat containing X-linked 2)
- WFDC1 (WAP four-disulfide core domain 1)
- G0S2 (G0/G1 switch 2)
- TYRP1 (tyrosinase related protein 1)
- TNS3 (tensin 3)
- CD36 (CD36 molecule (CD36 blood group))
- ABCA1 (ATP binding cassette subfamily A member 1)
- CRELD2 (CRELD disulfide isomerase 2)
- RGS5 (regulator of G protein signaling 5)
- CORO1A (coronin 1A)
- MREG (melanoregulin)
- MEF2C (myocyte enhancer factor 2C)
- DPYSL3 (dihydropyrimidinase like 3)
- MBP (myelin basic protein)
- IL1B (interleukin 1 beta)
- 1060P11.3
- MZB1 (marginal zone B and B1 cell specific protein)
- SGCE (sarcoglycan epsilon)
- AUTS2 (activator of transcription and developmental regulator AUTS2)
- C7 (complement C7)
- SPARCL1 (SPARC like 1)
- CLEC2B (C-type lectin domain family 2 member B)
- DFFA (DNA fragmentation factor subunit alpha)
- RGCC (regulator of cell cycle)

Gene list: BRD-A10523515_HY-11000_VCAP_24.0_h_10.0_um
